# Seq Aml Nb4 Fto GSE103494 1

Organism: Homo sapiens
Source: Enrichr library RNAseq Automatic GEO Signatures Human
Set type: genes differentially expressed between conditions of a GEO RNA-seq study

Up-regulated or higher (250):
AARS1, AASDHPPT, AC240274.1, ACBD6, ADSL, AEN, AHCY, AIMP2, ALDH1L2, ARHGAP23, ARHGDIA, ASNS, ASS1, ATF4, BCAT1, BCL11A, BCL2, BLM, BNIP2, C19orf48P, CABLES1, CAMLG, CAPN15, CARMIL2, CARS1,
CBX2, CCDC34, CCNB1IP1, CDC42SE2, CDC7, CDCA7, CDT1, CEP290, CEP57, CH507-9B2.5, CHAF1A, CHEK1, CNBP, COQ8A, CORO1C, DCAF4, DDIT4, DDX21, DDX50, DDX51, DHX34, DHX37, DIS3L, DKC1, DNA2,
DNAJC2, DNMT3A, DNMT3B, DPH2, DRG1, DUSP2, EARS2, ECSIT, EEF2, EGR1, EIF2A, EIF3C, EIF3E, EIF3G, EIF3M, EIF4B, EIF4EBP1, ELFN1, ELP2, EPN1, EPRS1, ERGIC3, FARSB, FASTKD4, FRA10AC1,
FXR1, GARS1, GART, GNA15, GPHN, GPT2, GRB10, GRWD1, GTF2F2, HAX1, HDHD5, HES1, HGF, HS6ST1, HSP90AB1, IARS1, IDH3B, IER2, IGBP1, IL6R, IMPDH2, INTS13, IPO4, IPO5, IQCB1,
IRX3, JARID2, JDP2, LARS1, LEO1, LONP1, LRPPRC, LRRC75A, LSP1, MACROH2A1, MAD2L1, MAFK, MARS1, MAZ, MBTD1, MCM3, MCM7, METTL2B, MEX3C, MID1IP1, MIEN1, MLST8, MRE11, MRPL3, MRPL30,
MRPL45, MRPS27, MRPS35, MSH2, MTHFD1L, MTHFD2, MYC, NAP1L1, NARS2, NAT10, NDUFAF6, NDUFAF8, NKD2, NLE1, NOA1, NOC2L, NOC3L, NOG, NOL11, NOM1, NOP14, NOP2, NPM1, NPM3, NUP133,
NUP35, NXF3, OLA1, PABPC4, PALD1, PDCD11, PDHA1, PDXP, PES1, PFAS, PHB2, PHGDH, PIK3CB, PLPPR3, PMPCA, POFUT1, POLR1F, POLR2E, POLR3D, PPAT, PRPF6, PSAT1, PSME3, PSMG1, PTK7,
PYCR1, QTRT1, RAD50, RBM3, RCC1, RFC3, RNF41, RP11-618I10.2, RPUSD4, RRAGD, RRP12, RRP1B, RRP9, RSAD1, RSL1D1, RSL24D1, SF3A3, SHMT2, SLC24A3, SLC3A2, SLC43A1, SLC7A5, SMIM7, SOCS7, SPNS2,
SPNS3, SRF, SSB, SSRP1, STARD7, STAT5B, STAU1, STK26, STMN3, SUPV3L1, TAF1D, TBC1D2B, TERT, TGIF2, THADA, TIMM44, TLE5, TMEM18, TMEM97, TOMM20, TOMM40, TPP2, TRAP1, TRIB3, TRMT1,
TRMT112, TSN, TSPOAP1, TUBE1, TUFM, UNCX, UNG, UTP14A, UTP18, UTP20, VARS2, VEGFA, VPS51, WARS1, WDR74, XPC, XPO5, XRCC2, YARS1, ZEB1, ZNF121, ZNF503, ZNF518A, ZNF644, ZNF783

Down-regulated or lower (250):
ACSL1, ANPEP, ANXA1, ANXA2, ANXA5, ANXA6, AOAH, AOC1, ARSB, ATP2B1, B2M, BHLHE41, BST2, C3, C3AR1, C5AR1, CAPG, CAPN2, CASP7, CAST, CCDC88B, CCL2, CCNA1, CCR1, CD101,
CD36, CD4, CD48, CD53, CD55, CD59, CD68, CD9, CERCAM, CES1, CFP, CHST2, CLEC5A, CMPK2, CPXM1, CR1, CRYBG1, CSF1R, CST7, CTSA, CTSB, CTSL, CTSS, CTSZ, CXCL8,
CYBB, CYBRD1, CYP1B1, CYTL1, DAB2, DDX60, DHRS9, DOCK4, DSE, DSP, DTX3L, DUSP6, EMID1, EMILIN2, EMP1, EMP3, EPSTI1, ERAP1, ERAP2, EVI2B, FADS3, FCER1G, FCGR2A, FCGRT, FCN1,
FKBP9, FLOT1, FTH1, FUCA1, FXYD5, FYB1, G6PD, GAA, GALNT6, GCNT2, GGT1, GLIPR1, GNS, GPNMB, GRN, GSN, HACD4, HCK, HDC, HELZ2, HERC6, HEXB, HLA-B, HLA-C, HPCAL1,
HSPA5, ICAM1, ICAM3, IDS, IFI16, IFI27, IFI6, IFIT1, IFIT3, IFITM1, IGFBP7, IL10RA, IL13RA1, IL1B, IRF7, IRF9, ISG15, ITGA2B, ITGA5, ITGAX, ITGB2, ITM2B, ITPR3, JUP, KLF4,
KLF6, KLHDC7B, L1CAM, LACC1, LAPTM5, LGALS3, LGALS3BP, LGALS9, LIMA1, LMNA, LPL, LPXN, LRPAP1, LY6E, LY75, LYZ, MAFB, ME1, MMP14, MMP9, MNDA, MS4A3, MX1, MYD88, MYO1G,
MYRF, NABP1, NAGK, NCF4, NKG7, NOD2, NPC2, NRP1, OAS1, OAS2, OAS3, OASL, OGFRL1, OLIG1, PARP14, PARP9, PCOLCE2, PECAM1, PFKFB3, PHLDA1, PILRA, PIM1, PKM, PLAU, PLAUR,
PLBD2, PLD3, PLIN2, PLOD3, PLSCR1, PLXNC1, PON2, POU2F2, PPIB, PSAP, PTAFR, PTX3, QSOX1, RAB27A, RAB31, RAC2, RASGRP3, RCN1, RHOBTB3, RIGI, RNASE2, RNF213, RRBP1, S100A11, S100A4,
S100A6, S100B, SAMD9L, SAMHD1, SAT1, SCARB2, SCPEP1, SDC2, SDCBP, SERPINA1, SGK1, SH3BGRL, SH3BGRL3, SH3BP5, SHFL, SIRPA, SLC25A24, SLC2A3, SLC44A2, SLFN5, SP100, SPARC, SPINT1, SPP1, SRGN,
STAT1, STAT2, SUCNR1, TAPBP, TGFB1, THBS1, TIMP1, TLR4, TMOD2, TMX4, TNFSF10, TNS3, TPP1, TRIM22, TRIM38, TRPV2, TYROBP, UNC93B1, VAT1, VSIR, WAS, WSB2, WWC3, XAF1, ZNF385A

Study: GSE103494
